Organism: Homo sapiens
Source: Harmonizome dataset LINCS L1000 CMAP CRISPR Knockout Consensus Signatures
Set type: gene perturbation
Association: gene-gene associations by differential expression of gene A following perturbation of gene B
Measurement: gene expression by L1000 assay

Increased expression (249):
GNAS CXCL14 FABP4 IFI27 MFAP5 ASPN RGS5 MGLL ISG15 ASS1 COL15A1 ACKR3 KLF6 SPINK1 TFF3 KLF4 ATF3 MAP7 HSPB8 CLTB MIR22HG DCN TNNC1 MFAP4 ISG20
EGFL6 CHGB PCOLCE MAGEA3 IFIT1 S100P ADRA2A PPARG MEOX2 MECOM RFTN1 ADAMTS5 COL3A1 TFF1 GULP1 THBS4 EPB41L3 RET L1CAM SCGB2A2 LGALS4 MVP LUM MSX1 EEF1A2
SERPINI1 MAB21L2 CCN2 DNMT3A IGF2BP3 COL14A1 RTN2 S100A14 FHL1 HSPA1A ENPP2 LAMA2 SCGB2A1 ADH1B MYO1B SGK1 ETS2 AGTR1 WDR7 PDGFD PLPP1 SELENOP PDGFRL IL32 TCIM
AQP3 CD36 WIPI1 POSTN OSBPL1A TNIP1 GOLM1 IL6 GLT8D2 CILP ADIPOQ SIK1 CDH5 GNG11 TPPP3 PAPSS2 FAM50A TENT5A ZNF165 TNNT1 CYTIP SYNGR3 CCNA2 BCAR3 CLEC3B
HSD17B2 DST LPAR1 RHOF LMO2 MAGEA1 ITGA6 SWAP70 FBN1 ANK2 LIMCH1 CD93 PDE1A OLFM1 APOLD1 EMP1 RGCC SPRED2 ZFHX4 XIC FILIP1L FBLN1 CLCA4 NINJ2 AKR1C2
OLFML1 TGFB3 DDX21 GREM1 OLFML3 LRRN3 SLC20A1 ITIH5 PRSS23 SERPINF1 MEIS1 FHL2 ASAP1 HSP90AA1 ACTA2 MAP1LC3B PDCD10 DPT CDKN1A SEMA6A ACTA1 PCOLCE2 PDE2A SAMD4A RRAD
IGF1 SETBP1 ADGRF5 MYL2 PTGIS LIMA1 TXN KLHL41 MAGEA12 FBLN2 MXRA5 CTSK BMP2 CDKN1C MTUS1 PALLD ECM2 PUDP GSTM3 MYOT PODXL SASH1 TSPAN1 COL16A1 SRPX
OGN CTSC TTC39A ITSN1 STX7 GCH1 ITM2C JAM2 UCP2 CXCL12 OAS1 COL5A2 EFNA1 TJP2 MAST4 TIMM22 MMP3 GAB2 FZD10 CXCL2 CCL19 F2RL1 WFDC1 FNBP1 FKBP11
ABCG1 LASP1 ARHGEF40 MUC2 TSC22D2 SPATS2L MARCKS PMAIP1 CDV3 PLA2G2A ACAA2 UBE2B PERP TM4SF1 RUFY2 RAB32 CYP26B1 TIPARP TCF4 PRAME ATP2A2 MX1 CRIP1 WASHC4 C14orf132
UVRAG TSPAN8 BAG1 BTBD3 CPM RND3 DKK2 NR4A1 HSPA4 FOXN3 GRK5 SAMD9 FMOD HTATIP2 SLN ATP6V1A PPA1 NT5E BASP1 MSRB2 GOT1 RAB9A MELK GPC3

Decreased expression (247):
CHI3L1, LTF, S100A8, MMP7, ENC1, TARP, RPS4Y1, ELANE, SERPINE2, HP, S100A9, KAZN, RNASE2, ID4, SLC5A6, TPSAB1, CDCA4, NUCKS1, PRG2, DNAJA3, APOC1, TM9SF3, ZBTB18, SLC37A4, ZDHHC6,
NTS, EIF5A, KCNN4, CST7, CDC20, APMAP, COG7, PTGS2, LCN2, TMEM158, FCER1G, MEIS2, TSPOAP1, EREG, MNDA, HMGCS1, EFNB2, IGFBP2, LPAR6, FPR1, RNF167, ALOX15B, H1-0, HBD, RAD23B,
ACP3, IL7R, PRTN3, ENO2, ERAP2, CSTA, AZU1, G3BP1, S100A12, ALCAM, ALOX5, MS4A3, MYBL1, DNTT, SLC27A5, DCXR, SIRT3, RAPSN, SNCA, ZNF274, SLC25A14, CLEC5A, DIRAS3, PXMP4, GLOD4,
NPM3, GNPTAB, AKR1B1, TRMT2B, GANAB, YKT6, H2AX, BMI1, CYP4F3, BTN3A1, FOXC1, SLC26A2, CTSG, ECHDC2, WT1, PTPRZ1, HS3ST1, DGKZ, NMB, LTBP2, RAP2A, KIF18B, NKX3-1, EPX, PROS1,
NOC3L, DCT, GLUL, IDH2, CYP4F2, GCLC, MYB, LEF1, CD300A, NPIPB3, GLDC, ZNF264, APOBEC3G, CFI, G3BP2, UGT2B28, CHPT1, HSD11B1, ERI2, CSRP3, CRYM, RIPK4, HMGN4, LBR, FGR,
APOC2, GPRC5B, MSMO1, RCAN1, NPY, PRKCB, LYZ, ELOVL6, ABCC1, CHI3L2, PDIA3, KLK2, CCNB1IP1, CAMP, DBF4, HELLS, CD38, ALDH5A1, PLBD1, PIK3R1, PF4, INSIG1, CHIT1, SRC, GINS1,
IKZF1, BMP4, SERPINA3, IGLL1, CYP2E1, POLD2, GPR88, KCNMB1, IL7, AZGP1, KAT2B, BCL11A, ITGB3, TMEM106B, MAGT1, ATP8B1, ADORA2B, SCN3A, CSGALNACT1, VTCN1, MYO5C, ALDH3B2, COCH, H2AZ2, SRD5A1,
FCN1, DLGAP5, MMP9, CDH3, SOX10, AQP9, FAM171A1, NMU, IL2RG, SFPQ, HLA-F-AS1, TECR, CYBB, CD2, RARRES1, PON3, ALDH3A1, METRN, BUB3, CCNA1, EMP3, KLHDC3, WNT5A, DPEP1, ADSS2,
BCL2A1, TNKS2, BPI, G6PD, ZNF430, SPCS3, AMD1, NRGN, TRMT5, KIF20A, RNASE3, PIN1, PRPF4, DENND2B, KLK3, SLC16A4, FCGR2B, FUS, LDOC1, PPBP, HPGD, SFTPC, CREB3L2, PDGFC, IPO9,
HAUS2, USP7, PRR11, FAM234B, BIRC5, STK32B, TIA1, RRM1, HNRNPH1, POLE3, RBM14, CNPY3, HS2ST1, ALG6, SRSF3, CCNF, FAM111A, GYPC, KIF11, ATP2B4, ZNF721, TCFL5

Gene list: NR5A2
nuclear receptor subfamily 5, group A, member 2.  (NCBI Entrez Gene Database, 2494)
Link: https://ncbi.nlm.nih.gov/gene/2494
